Organism: Mus musculus (genes given as human orthologs)
Source: Harmonizome dataset GEO Signatures of Differentially Expressed Genes for Gene Perturbations
Set type: gene perturbation
Association: gene-gene associations by differential expression of gene A following perturbation of gene B
Measurement: gene expression by microarray

Increased expression (239):
ZC3H18, RPL14, DUSP14, PMP22, DYNLL2, TNNC2, CCDC70, PRKAG2, PACS2, DUSP10, CCDC59, NMI, LMOD1, ADRB2, MRPL16, HP, CAPRIN1, ZNHIT3, UBE2E1, RBM3, COMMD3-BMI1, GSTM1, UCHL1, ITGB3, PLCB1,
ASB17, NEK4, PBXIP1, POU6F1, FAM20C, CYP2F1, SGCG, HOXD1, APOE, NXT1, C1QTNF4, SMTNL1, RPS6KA2, DYRK3, PJA2, MRPL13, RGS2, FOS, CHD8, ZNF703, PAM, BNIP2, DHDDS, MR1, DDIT4L,
GADD45G, ME2, MLEC, RPL4, ALDH4A1, CD74, AUH, SCD, IVNS1ABP, GPC1, LGMN, DAPK2, ENOX2, FUT4, COMMD7, TMCC2, MAX, UBXN8, PPP1R1A, PRKCH, NAP1L1, HSPA1L, SNRK, WNT4, NAPG,
GDAP1, PTOV1, KCTD17, PGLS, IGFBP5, GOLM1, DDIT4, ARHGAP20, TARS2, DPYSL4, CYP3A7, NPVF, HNRNPD, CAMK2A, ABRACL, MTA1, CACNG7, SPSB4, RPLP2, NQO2, FOXJ2, CD8A, TBX18, RAB3A, RASSF7,
CANX, PLAGL2, FASN, MAVS, AGR3, ADCY4, USP11, YWHAG, FAM13B, FGFR1, SALL3, NIPAL2, HLA-DRB5, AFF1, ST7, PIP, GAMT, H3C8, CPNE2, ADIPOQ, STK11, CELSR1, DNPH1, RAB6B, SYPL2,
ANAPC1, METTL25B, NCKAP1, RASIP1, EPYC, TGFBI, STX4, SLC4A3, C1S, EIF3G, MAPKAP1, ZBTB7C, EPHA6, SNX10, USP21, HLA-DQB1, CGNL1, SLC5A6, MANBA, RASSF2, EVI2A, MARCHF5, FARP1, NOP58, DENND10,
GCDH, CYP27A1, F7, SCARA3, SIX2, CYB5R1, SRF, SSBP2, ZNF112, SUSD6, GMEB1, ZNF423, MEF2A, HLA-DQA1, PPIC, CDH3, BRD7, PCBP2, GLRX2, CETN3, AGTPBP1, MYO5B, VRK2, CSNK1G2, SLC23A3,
AMY2A, FCHO1, MID1IP1, POPDC1, NUP88, P2RY6, ADHFE1, IL5RA, SELENOS, IFRD1, GGH, NFIC, HAP1, C3, CRIP3, RASAL3, LSP1, TIMM8B, GLMN, RNF185, KLC2, KIF13A, DDRGK1, DNMT3L, RPS12,
VAPB, XYLT2, NEUROD4, PLA2G12A, NTRK3, PDGFRB, HEYL, RCC2, BCL2, MVP, CPEB2, NICN1, NPR3, KDM2B, DBT, SLC15A4, MPL, HSPB3, ERI2, BTG2, RPL22, RAB11FIP5, GPR155, ZNF410, SMOC2,
SREBF1, PLRG1, PPRC1, BLTP2, ANKRD10, WNT10B, WDR45, TLL1, ZBTB17, CLCN2, FBXO42, PINK1, CCDC6, RASL11B

Decreased expression (232):
ABCC9, ABHD2, ACADVL, ACOX3, ACRBP, ADAMTS4, ADH1C, ADSS1, AGBL3, ALAS2, ALDH3A2, AMPD3, ANGPTL6, ANKRD1, ANKRD2, APBB3, APOC4, APOOL, ARRDC4, ASB11, ASB12, ASCL2, ATP1B1, BCL2L15, BDH1,
BMP6, BRCA2, C5AR1, CA2, CAB39, CADM3, CBX5, CCDC102A, CCNB2, CCT8, CD2BP2, CD36, CD8B, CDC6, CDK5RAP1, CDKAL1, CHMP4C, CIBAR1, CLDN7, CLGN, CLP1, CNN1, CNTNAP4, COQ8A, CUBN,
CYP17A1, CYP1A2, DCAF12, DDX10, DEDD, DFFB, DHFR, DKK3, DLD, DMKN, DNAJC27, DRG1, DSC2, EGFL7, EIF4E, ELOVL3, ENKD1, ENPP3, EPB41L2, EPHX2, EPM2AIP1, ERCC6L2, ESPN, EXTL2, FADS2,
FAM117A, FBN2, FBP2, FBXO32, FDX1, FEM1A, FEZ1, FHL1, FHOD3, GADD45A, GBE1, GBP3, GCC1, GLRX, GMFG, GOT1, GPX3, GUCY2C, HACL1, HSD17B1, IBSP, IFI44L, IGHMBP2, INCA1, ING1,
INTS12, IRX6, KCNE4, KLF10, KLHL1, LACTB2, LDHB, LMCD1, LPIN1, LSM4, MATN2, MEP1B, MKNK1, MLLT11, MMS22L, MPO, MRPL1, MSGN1, MYBL1, MYH7, MYL2, NAMPT, NCR1, NEDD1, NEK8,
NELFA, NEU2, NKX3-1, NMD3, NOP9, NOS1, NTN1, NUDT7, OAS1, OGDH, OR10J5, ORC3, PAK2, PCDHAC1, PCGF2, PDE7A, PDE9A, PDLIM2, PHLDA3, PHYH, PKP1, PLA2G7, PLEKHA1, PLPPR4, PLXDC2,
PPP1R37, PPP4C, PRKN, PSEN2, PSMD10, RAB25, RAD18, RAD23B, RALY, RAMP1, RARRES2, RASD2, RBL1, RCAN2, RDH10, RECK, RETSAT, RHOT1, RNF128, RREB1, RTTN, SAXO6, SCAF8, SCGN, SFMBT1,
SHH, SLC15A5, SLC16A1, SLC25A13, SLC25A36, SLC35A4, SLC40A1, SLC50A1, SLC7A2, SLCO6A1, SMARCA1, SNCG, SOAT1, SOCS2, SPTLC2, ST8SIA1, STAMBP, STK11IP, STK25, SUV39H2, SYNE1, TAF7L, TBC1D1, TENT5C, TEPSIN,
TGFBR3, TIMP4, TLR4, TMEM140, TMEM167A, TMEM41B, TMEM9, TMPRSS15, TMT1B, TNFRSF12A, TNNT1, TRIM15, TRPV2, TSPAN14, TTLL1, TUBB4A, UBE2T, UBE2W, UBE4A, UBXN2B, UCK2, UGP2, UNC50, UPK2, VCL,
VEGFA, VIP, WNT16, WWP2, ZFAND3, ZNF282, ZNF444

Gene set: AMPK gamma-3_KO_GDS1938_163_mouse_Skeletal muscle
Study: GDS1938
Link: http://www.ncbi.nlm.nih.gov/geo/query/acc.cgi?acc=GDS1938
